Facs Hfscs Total Epidermal GSE76779 3
Mus musculus, Enrichr library RNAseq Automatic GEO Signatures Mouse

Study: GSE76779
Set type: genes differentially expressed between conditions of a GEO RNA-seq study

Up-regulated or higher (250):
Nrg1, Klk5, Smc4, Map2, Pcdh1, Lonp1, Gxylt1, Eea1, Gramd2b, Lce3c, Sema3e, Pim1, Mmp3, Dsc1, Flg, Nedd4l, Ehd1, Slc26a9, Mafk, Arhgap23, Rnf39, Grhl3, Sdr16c6, Ugcg, Aox4,
Zswim4, Lce1e, Pla2g2f, Klk9, Lypd3, Klk10, Sprr2e, Vgll3, Ccbe1, Rptn, Pkp3, Sult2b1, Adgrl2, Adam8, Ppfibp2, Il36rn, Cpa4, Gm14137, Gsdma, Sprr1a, Klf3, Krt6b, Wfdc5, Ptges, Map3k9,
Lce1b, Acsbg1, Cyp4f39, Smurf1, Crct1, Nipal4, Specc1l, Adrm1b, Gne, Defb4, Mxd1, Slc22a23, Gltp, Tmprss13, Mmp10, Plet1, Cpeb4, Klk7, Cnfn, Stac2, Gfod1, Nbeal2, Abl2, Elmod1, Slc7a11,
Cdsn, Fscn1, Abcg1, Scnn1a, Dsc2, Mbp, Ereg, Ivl, Nectin4, Hrnr, Scel, Dsg1a, Pglyrp4, Sort1, Tmprss11f, Pmaip1, Aars1, Ppif, Smpd3, Rnf19b, Dedd2, Sprr2h, Spns2, Sprr2d, Macf1,
Nccrp1, Vps37b, Tgfa, Tpr, Nherf1, Hmga2, Smox, Cers3, Il22ra1, Hk2, Lce3d, Usp2, Ceacam19, Epha2, Sh2d5, Golga4, Map7d1, Trpv3, Dhrs9, Lmo7, Il24, Vegfa, Krt80, Endou, Phlda1,
Lce3f, Nipal1, Sprr1b, Lypd5, Tsc22d2, Lce1a1, Prdm1, Csrnp1, Pnpla1, Fosl1, Kplce, Lce3e, Slc6a9, Pof1b, Ovol1, Sdcbp2, Tmem229b, Zfp750, Kprp, Casp14, Zfand2a, Sprr2g, Nucb2, Abca12, Klhl21,
Smtn, Pla2g4e, Galnt6, Fhdc1, Dsg1b, Slc5a1, Calm4, 2210017I01Rik, Pard6b, Lce1a2, Aldh3b2, Krt23, C2cd2, Sprr2f, Ifrd1, Dcbld2, Sbsn, Cpeb2, Degs2, Gjb6, Cast, Jarid2, Lce1i, Mia3, AA986860,
Ezr, Lce1c, Rdh12, Asprv1, Stc2, Lce1g, Trex2, Uaca, Nupr1, Niban1, Lrrfip1, Tgm1, Ablim1, Iffo2, Spink5, Lgalsl, Chd2, Grhl1, Ier5, Hephl1, Tgoln1, Lce1f, Sdr9c7, Hmox1, Cyp2b19,
Antxr2, Cenpf, Dnase1l3, Plekhg1, Prrg4, Vasn, Plcxd2, Alox12b, Arrb1, Il36b, Bmp2k, Lce1k, Tgm5, Prkx, Plcxd1, Klf4, Carhsp1, Adgrf2, Bpifc, Cpm, Dlx3, Sprr5, Golga2, Sowahc, Krtdap,
Esf1, Ephx3, Krt1, Plk3, Glrx, Slc30a1, Grem1, Erbb3, Rock2, Lce1l, Ndrg1, Cemip, Cd68, Baz1a, Klk6, Ly6g6c, Src, Gjb2, Itpkc, Xkrx, Epn3, Kdm7a, Bcar3, Aff4, Elovl4

Down-regulated or lower (250):
Rps7-ps3, Churc1, Lancl1, Id1, Dmd, Zfp455, Sh3bgrl, Zfp958, Gm21769, Casp4, Mmp16, Tmem167, Gga2, Snapin, Zfp442, Cibar1, Lztfl1, Slc6a2, Gbp2, Echs1, Psmb10, Fundc2, Depdc7, Pccb, Eif5a2,
Phyh, Prps2, Adh7, Pnp, Mthfs, Trpv6, S100pbp, Zfp937, Ccl7, Sord, GM10800, mt-Nd3, Mgst2, Pycard, Fas, Rab27a, Phf11d, Cyb5a, Hpgd, Ddx60, GM10718, Arpp19, Tmem176a, Cstf2t, Zfp760,
Slc31a2, Zfp799, Cox7c-ps1, GM10801, Aopep, Pot1a, Gm12258, Hacd3, Dipk1a, Ifi44, Tlr2, Rps27, Ctso, Brms1l, Tceal8, Skint1, Slirp, Zfp53, Zfp953, Popdc3, BC064078, Trub1, Ankrd49, Zfp81, H2-M2,
Tmem219, Trappc2b, Serpina3g, Smoc2, Apoc1, Slc16a9, Capns2, Mlh1, Mpc1, Zfand1, Zfp60, Rps15a, Dynlt2b, Nmral1, Tceanc, Apoc4, C1s1, Ugt1a7c, Rtp4, Lacc1, Tnfsf10, Copz2, Tmem139, Zfp456, Cyp2j9,
Acadl, Agbl3, Zc2hc1a, Rbm43, Serpina3h, Gstk1, Ifi47, Vcam1, Gbp6, Cox7a2l, Abcg2, Rps11, Slc2a12, Cbr4, Senp8, Bbs10, Iigp1, Glrx2, Harbi1, Mrps14, Samd5, H2-Q7, Medag, Stfa3, Ccl2,
Flt3l, Fxyd3, Gm4294, Fam174a, GM10722, Xaf1, St6gal1, Serpinb10, Rab30, Pkia, Mrps35, Itgb8, Tmem98, Btg2, GM10721, mt-Co3, Rbm12b1, Itga8, Rmdn1, Adtrp, Ice2, Ebpl, Zfp770, BC100530, Kbtbd7,
Serpinb9, Gsap, Dram1, H2-T22, Arhgdib, Gprin3, Id3, Gm44984, Cox7c, Zfp759, AW146154, Zfp709, Tra2a, Sostdc1, Zmynd15, Mab21l3, Zfp72, Cetn2, Skint7, Npl, Pou3f3, Abhd18, Zfp563, Dusp19, Ccl8,
Psmd10, Ccne2, Ssbp1, Id2, Tia1, Anapc10, Stat1, Zfp874a, Arsk, Crot, Saal1, Btf3l4, Ccnc, Psmb9, Casp12, Rps12-ps3, Casq2, Scp2, Pts, Rps27a, Birc2, Rsl1, Poglut1, Zfp882, Tppp3,
Ranbp6, Zfp111, Trim21, Ndufb2, Pdgfc, Plscr1, H2-Q10, Vwa5a, Gbp3, Cav2, Kcnj2, Mgst1, Mob3b, Serpina3i, Plscr4, GM21738, Steap4, Zfp748, Rpl36a, Selenop, Med11, Hibch, Rhbdd2, Casp1, Ly6f,
Lurap1l, Srsf3, Map3k12, GM10719, Cxcl9, Rps20, Ift70a1, Atp5f1e, Isoc1, Sp100, Ly6c1, Ift52, Lgals9, Ly6a, Gm15789, Vkorc1, Krt222, Sesn1, Dennd2d, Wdhd1, Cavin3, Rps21, Rps13-ps1, Arrdc3, Tmem140
